Set: GLYR1
Organism: Homo sapiens
Source: Harmonizome dataset CM4AI KOLF21J CRISPRi Gene Perturbation Atlas
Set type: gene perturbation
Association: gene-gene perturbation associations by differential expression of gene A following perturbation of gene B
Measurement: gene expression by RNA-seq
glyoxylate reductase 1 homolog (Arabidopsis).  (NCBI Entrez Gene Database, 84656)

Increased expression (261):
VTN, ASB17, RSPO3, TAS2R1, PBOV1, GPR26, GPR20, FLI1, GSG1, GMFG, LCN15, CX3CR1, PAX6, UCP1, OSR2, ADGRE3, PRICKLE4, NANOS2, PRELP, DNASE1L2, TNNI1, GLYAT, BHLHE23, DEGS2, UPB1,
TBX15, MUC21, KRT77, ADH7, RNASE9, BTBD16, NR2F2, CTAG2, OR5A1, ANXA2R, EYA4, GHRH, GPD1, KIF19, IL17F, DDX53, KIAA1755, HIC1, PRDM12, MYO1A, OR4D9, ATP1A4, KLLN, REM2, HMX3,
CRYAA, MAS1, ITIH6, THEMIS, IL17D, LOC124901449, TMPRSS6, SMPX, PAPOLB, PROC, PIRT, FCMR, TSPAN8, MS4A5, SOAT2, TIMD4, VCX3A, ABCC11, FMO2, FMO3, OR9H1, OR1R1, THSD8, LINC02268, DUSP13B,
CIMIP3, CD8B2, CPHXL, CCDC9B, STX11, KRT86, CLDN22, CDKN2A, CCR8, MEP1A, RNF151, LOC124901872, NTRK2, SRL, TPBGL, HLF, FOLR1, ZACN, TMEM225, NAPSA, LOC390937, GGT5, PCDHB11, CCDC121, C1QL2,
MYH11, IL5, SIM2, CXCL16, AXDND1, CLIP4, DSG1, AMBP, TEX101, SLC5A1, KLHL6, LAIR1, SULT2A1, PKDREJ, COX6A2, FIBIN, DRD3, DRD2, C2CD4B, RAB5A, P2RY13, SERPINA5, SLC6A17, CNGB3, ADORA3,
AQP2, AQP4, DPRX, CRYBB3, MAP3K19, MKRN3, RNASE11, CAMK2B, TBC1D10C, CALHM1, IL40, HELT, P2RX6, PGR, UBXN10, SLC38A8, RGS8, SERPINB5, GBX2, DENND2D, ACSS1, SFTA2, ZNF835, GCNT3, PRTN3,
NT5C1B, PLA1A, EGR2, CDCA2, TBX1, HLA-DOB, ITGA10, KNTC1, TG, RGS4, AMN, SIGLEC15, ITGAD, AQP1, CDCP2, SNTN, PRR15L, STMND1, TMPRSS15, TCN1, ENDOU, GRSF1, PCDHGB2, TGM6, PPP1R3C,
CHRM4, PPEF1, RFPL1, CARNS1, TMPRSS13, PARP15, RAB7B, PLCH2, LRRC74A, CEBPE, PPP1R3G, RBMXL3, IL12A, FBXO32, BHLHE41, ZNF285, ZCCHC18, TMEM100, NOXO1, CISH, SPG7, RTBDN, SAXO2, REEP6, MCL1,
COL5A2, KLHDC2, SNAP23, AHCYL1, PCM1, NKAIN4, IRF2BP2, KLC2, TMEM256, INO80D, TTLL6, NSUN2, NDFIP1, CCDC34, EPHX4, GSS, MORC2, IGFBP2, RECQL4, NTRK3, TAPBPL, ALKAL2, HSPB2, RCSD1, NPIPA6,
PCDHGB7, PCDHGB6, EIF4A1, CMPK1, GNA12, IFRD2, TAC3, CDK2, LARP4, TVP23C, EFNA4, TEX14, NEURL1B, SRP14, NUP50, TNIK, UBQLN2, UBL7, PCK2, RAB2B, USF3, PRRG3, SLC35A3, ZNF300, GTPBP6,
CIT, COL16A1, MBD4, WDR37, COX10, UBA52, EPHA7, SPICE1, UBA3, RDH11, SIRT1

Decreased expression (102):
HES2, KCNMB1, RNF222, PAX7, POTEJ, ABCA13, UCP3, NOD2, NBPF8, GRXCR2, MKX, LAMP3, ITGB1BP2, PITX3, DIO1, CLNK, CXCL2, SCNN1G, KCTD4, GCKR, BRI3, SLC16A11, HMGCLL1, AMIGO1, OPTC,
KCNT1, CFAP52, BEST2, SHC4, KLK5, PRRT4, ACO1, SLC52A1, RBBP8, VWA3A, OR2A7, NKX3-1, DPY19L2, UBN1, CYP27A1, PRKN, ZSWIM1, TMEM131L, USP7, GNPTAB, STAT3, PXN, FHIP2B, ECHDC2, CR2,
ERAL1, HSPA4L, CLMP, CLDN20, ECE2, KCNA3, MKRN2OS, SLC12A5, SPAG4, IKBKE, PTPRB, TEX11, MRPL53, NSG2, ACADL, KCNJ10, PDE3A, GLYR1, CUX1, PIGL, SIPA1L1, FBXW12, GMPR2, MAP1LC3B2, DDX54,
SPHK2, ITSN1, TGFBI, ADGRV1, ST8SIA5, SERPINI2, LRRFIP2, MARS2, KDM1A, HCN4, NEK1, PIP4K2A, CNOT3, PDGFD, FCHO1, ARSK, BCAR3, CRKL, CACNG7, RHBDF1, NOC3L, CLUH, DHRS12, CHCHD1, NDUFA3,
CCM2, GABBR2
